Benproperine (phosphate)_NCI-H23
Homo sapiens, Harmonizome dataset Tahoe Therapeutics Tahoe 100M Perturbation Atlas

Benproperine (phosphate) perturbation in NCI-H23 cell line (Tahoe Therapeutics)

Set type: drug perturbation
Association: gene-drug perturbation associations by differential expression of gene following drug perturbation
Measurement: gene expression by RNA-seq

Increased expression (100):
- IMMP2L (inner mitochondrial membrane peptidase subunit 2)
- THSD4 (thrombospondin type 1 domain containing 4)
- ERRFI1 (ERBB receptor feedback inhibitor 1)
- FMNL2 (formin like 2)
- ITPR2 (inositol 1,4,5-trisphosphate receptor type 2)
- MACF1 (microtubule actin crosslinking factor 1)
- TANC2 (tetratricopeptide repeat, ankyrin repeat and coiled-coil containing 2)
- KCNQ5 (potassium voltage-gated channel subfamily Q member 5)
- PRELID2 (PRELI domain containing 2)
- SEMA3C (semaphorin 3C)
- SLC4A7 (solute carrier family 4 member 7)
- ZFAND3 (zinc finger AN1-type containing 3)
- EXOC4 (exocyst complex component 4)
- HMGA2 (high mobility group AT-hook 2)
- DOCK5 (dedicator of cytokinesis 5)
- KCNMA1 (potassium calcium-activated channel subfamily M alpha 1)
- CRIM1 (cysteine rich transmembrane BMP regulator 1)
- ACTR3 (actin related protein 3)
- KPNA4 (karyopherin subunit alpha 4)
- RAD51B (RAD51 paralog B)
- SMYD3 (SET and MYND domain containing 3)
- GBE1 (1,4-alpha-glucan branching enzyme 1)
- EXT1 (exostosin glycosyltransferase 1)
- MDGA2 (MAM domain containing glycosylphosphatidylinositol anchor 2)
- AFF3 (ALF transcription elongation factor 3)
- CDK17 (cyclin dependent kinase 17)
- CSGALNACT1 (chondroitin sulfate N-acetylgalactosaminyltransferase 1)
- HIVEP2 (HIVEP zinc finger 2)
- WDPCP (WD repeat containing planar cell polarity effector)
- YAP1 (Yes1 associated transcriptional regulator)
- ETNK1 (ethanolamine kinase 1)
- WWOX (WW domain containing oxidoreductase)
- SAMD4A (sterile alpha motif domain containing 4A)
- ZNF407 (zinc finger protein 407)
- ATXN1 (ataxin 1)
- SLC38A2 (solute carrier family 38 member 2)
- ADARB2 (adenosine deaminase RNA specific B2 (inactive))
- POLR2B (RNA polymerase II subunit B)
- PHLDA1 (pleckstrin homology like domain family A member 1)
- NHS (NHS actin remodeling regulator)
- UBE2E2 (ubiquitin conjugating enzyme E2 E2)
- TFPI (tissue factor pathway inhibitor)
- PDE4D (phosphodiesterase 4D)
- ATP13A3 (ATPase 13A3)
- ASAP1 (ArfGAP with SH3 domain, ankyrin repeat and PH domain 1)
- MED13L (mediator complex subunit 13L)
- SRGAP1 (SLIT-ROBO Rho GTPase activating protein 1)
- PTBP3 (polypyrimidine tract binding protein 3)
- MTHFD1L (methylenetetrahydrofolate dehydrogenase (NADP+ dependent) 1 like)
- MARCHF4 (membrane associated ring-CH-type finger 4)
- MAPK8 (mitogen-activated protein kinase 8)
- PDLIM5 (PDZ and LIM domain 5)
- EFNA5 (ephrin A5)
- SMURF2 (SMAD specific E3 ubiquitin protein ligase 2)
- PUM2 (pumilio RNA binding family member 2)
- GPRC5A (G protein-coupled receptor class C group 5 member A)
- ITGA2 (integrin subunit alpha 2)
- ASCC3 (activating signal cointegrator 1 complex subunit 3)
- CEP192 (centrosomal protein 192)
- PTPN12 (protein tyrosine phosphatase non-receptor type 12)
- RYR3 (ryanodine receptor 3)
- ZEB1 (zinc finger E-box binding homeobox 1)
- SFPQ (splicing factor proline and glutamine rich)
- PTPRN2 (protein tyrosine phosphatase receptor type N2)
- PTK2 (protein tyrosine kinase 2)
- ARID1B (AT-rich interaction domain 1B)
- CDCP1 (CUB domain containing protein 1)
- RIMS2 (regulating synaptic membrane exocytosis 2)
- RNF145 (ring finger protein 145)
- AKAP12 (A-kinase anchoring protein 12)
- MGAT5 (alpha-1,6-mannosylglycoprotein 6-beta-N-acetylglucosaminyltransferase)
- RABGAP1L (RAB GTPase activating protein 1 like)
- DST (dystonin)
- AFG2A (AAA ATPase AFG2A)
- MEMO1 (mediator of cell motility 1)
- AKT3 (AKT serine/threonine kinase 3)
- PLCB4 (phospholipase C beta 4)
- AHCTF1 (AT-hook containing transcription factor 1)
- CARD16 (caspase recruitment domain family member 16)
- SP3 (Sp3 transcription factor)
- GSK3B (glycogen synthase kinase 3 beta)
- CAMTA1 (calmodulin binding transcription activator 1)
- TM4SF1 (transmembrane 4 L six family member 1)
- CLDN1 (claudin 1)
- FNDC3B (fibronectin type III domain containing 3B)
- TRIP12 (thyroid hormone receptor interactor 12)
- OSMR (oncostatin M receptor)
- CDYL (chromodomain Y like)
- MTMR3 (myotubularin related protein 3)
- LOXL2 (lysyl oxidase like 2)
- RERE (arginine-glutamic acid dipeptide repeats)
- SPIRE1 (spire type actin nucleation factor 1)
- CPNE8 (copine 8)
- LUZP1 (leucine zipper protein 1)
- PHLDB2 (pleckstrin homology like domain family B member 2)
- STRN3 (striatin 3)
- HNRNPA3 (heterogeneous nuclear ribonucleoprotein A3)
- PALM2AKAP2 (PALM2 and AKAP2 fusion)
- ANO6 (anoctamin 6)
- TTC28 (tetratricopeptide repeat domain 28)

Decreased expression (100):
GAPDH, VIM, TMSB10, PABPC1, PTMA, HSP90B1, TPI1, RPS8, EEF2, RPS3, ACTG1, HSPA5, RPLP1, YBX3, HSP90AB1, RPL37A, RPL37, EIF1, MYL12B, EGR1, RPS21, EIF4A1, RPL23, RPL26, RPL12,
POLR2A, FTL, RPLP0, RPL35A, PFN1, RPS19, TFPI2, RPS27, RPL19, TPT1, GNAS, ENO1, MORF4L2, RPS29, RPS12, RPL11, CSDE1, RACK1, RPL32, RPS15, RPL5, MT2A, RPL8, RPL31, RPS27A,
YBX1, HSPD1, ASH1L, KTN1, HSP90AA1, RPL36, UBC, CCT4, LMAN1, RPL34, H1-0, TPM2, RPS10, NACA, KDM2A, RPS6, LDHB, RPLP2, TOP2A, RPL38, BRD2, LOC112694756, CANX, S100A6, RPL7A,
NAP1L1, TXNRD1, CALM2, WSB1, RPS4X, LRRC23, ACTR2, PSMA7, SRP72, UBB, KMT2A, NCAPD2, CALR, PGK1, ARPC2, HLA-B, NUCKS1, EIF5B, P4HB, RPL36A, RPL35, COPB2, RPS25, VDAC1, CAVIN1
